Silenced gene: ZNF570
Species: Homo sapiens
Database: CM4AI KOLF21J CRISPRi Gene Perturbation Atlas, Harmonizome

Up-regulated genes (180):
LHX5, NMUR2, MOS, LST1, OR52P1, PSMC6, SAA4, CAPN11, TEX35, FIBIN, NT5DC4, NPY2R, PKN3, ADGRE3, LTBP3, HORMAD1, FAM131C, PTGIR, C1QL4, HBZ, WFDC9, MAGEC3, TBPL2, NXF3, ASCL4,
ATP6V1H, GC, SSTR5, SPATA22, EPX, CDC6, TNS4, BNIP5, FAM216B, C1QTNF9B, CMPK2, UBL4B, TADA2A, MTBP, TLCD3B, IFNE, CD180, KLHDC1, OLAH, ZNF705B, LRRD1, JCHAIN, H3C3, PCDHGC5, SLC6A20,
GBX2, KLHL6, GFM1, ARL13A, C2orf81, OC90, SLFN12L, STOML3, SH3TC2, RNASE11, FSHR, CEACAM8, STAC, OR2AG1, JAML, SPATA46, SMPD1, P2RY6, APOF, TBC1D26, DMBX1, RPAP3, BANF2, OR8A1, SPDYC,
FBXW11, TLDC2, OR6B1, NRAP, TAS2R46, NT5C, PAGE2B, FZD6, FGF7, PEAK3, CD28, MMP11, MRGPRX2, CXCR4, GFER, AHSG, FFAR4, ACE2, TAS2R3, OR4D2, AQP7, H2BW2, OR52N4, SLC6A17, STX4,
DIRAS2, FAM32A, ARHGAP1, TEX53, HIGD2A, PHF1, CDSN, RFPL3, GPR6, GABRA4, AVL9, PF4V1, TLR9, TMPRSS4, VGLL1, BCL2L15, COPZ2, C2CD4A, P2RX2, TRPM5, CCL20, TBC1D10C, GOLGA6D, CACNG1, SLC22A14,
PDZK1IP1, MIOX, EIF2S3B, SLC26A7, CALHM5, OXCT1, LPAR5, VN1R2, DACT2, WNT8B, PTH, HAPLN2, SLC4A1, OOSP2, ZC3H18, HK2, ODAPH, NANOS2, TARDBP, TEDC1, AGAP5, SYNE3, TIGIT, SEPTIN5, MYL10,
PRB1, OR13A1, LGALS14, KARS1, SLC12A3, PPA1, SMCO3, AMER3, RANBP17, C6, BHLHA9, NUTM2F, MCHR2, SPACA5, MORC1, OR9A2, MED13, FBXO47, IL10RA, AKT1S1, CRHBP, HSPA8, NYAP2, PKD2L1, CIMIP4,
OR5H2, CLDN14, ANGPTL3, OR1L8, GOLGA8K
